# GSE137678 Stat5-Adipoq Mm BAT

Organism: Homo sapiens
Source: Enrichr library Diabetes Perturbations GEO 2022
Set type: genes differentially expressed in disease samples or models against controls
Resource: https://appyters.maayanlab.cloud/#/Gene_Expression_T2D_Signatures

Up-regulated or higher (192):
SLC51B, ACTA1, ANO5, HCAR2, CKMT2, FAM178B, TMEM233, NCMAP, MYLK4, CACNA1S, TNNT3, USP13, SLC7A10, MYOT, TNNI2, COL11A1, VWCE, MYPN, APOM, MFSD2A, MYH4, AQP4, GRIK2, DHH, GCK,
SLC38A3, SORCS1, SH3RF2, CFD, APCDD1, CD226, SERPIND1, CKM, GEMIN4, SEMA6C, MAG, TCAP, RYR1, ANXA8, APOC2, PHKG1, COX6A2, PPP1R27, ATP2A1, CXCR3, TNNC2, SMCO3, TMOD4, BCL2L10, KLHL31,
SYNPO2L, MYBPC2, SACK1A, IGFALS, CISH, PYGM, CRHR2, PIPOX, GJB1, MYH2, XIRP2, TRIM54, DUSP5, GC, PGAM2, CAV3, SULT6B1, HOXC8, TMOD1, SLIT1, DIAPH3, ADCY1, HEPHL1, STRIP2, MNS1,
XIRP1, LMOD2, ANKRD2, ADCY5, TRIM63, MC5R, FFAR2, CASQ1, HAVCR2, MYH1, SLC9A2, HPN, PVALB, CNR1, ABRA, LDB3, GSTA3, KLHL40, F2, CLCN1, COL28A1, KIF1A, MYF6, SCTR, NEB,
WNT4, PRX, RBFOX1, MSLN, RETN, CLDN19, B3GALT2, HCAR1, SACK1D, JSRP1, AMPD1, EEF1A2, CP, TRHDE, DRP2, UNC13C, ASB2, THPO, GZMB, SPTB, HSPB7, CSRP3, KLHL30, CACNG6, MYH7,
NRAP, DUSP15, ASB11, APOD, B4GALNT3, DDN, ACTN3, STAT5A, GPX8, HMGCS2, DHRS7C, COL24A1, CXCL3, SLC25A10, CYP2E1, CDHR5, SH3GL3, SVEP1, ITGB1BP2, FHL3, CFAP100, MYBPC1, APOBEC2, CAMK2A, DCT,
ACOXL, CCNO, OBSCN, PTPRF, LRRC30, SCN1B, MYO18B, CHRDL1, TRIM72, APOA1, RIMKLB, TMEM229A, TTN, STAT5B, FHL2, SMTNL1, MPZ, MLF1, ART1, SHISA2, SEC14L5, MYL2, SLCO5A1, GNAI1, MYOZ1,
DUSP13B, APOC3, PRR16, PPP1R3G, TNNI1, TNNT1, TACR2, CYP7B1, TNMD, MLIP, CDH1, TRDN, ITGB8, SMPX, ADRA2A, CLCA2, ALB

Down-regulated or lower (189):
ABCC8, ADAM32, AIRE, ALOX5, AQP2, ARHGAP40, ARHGAP8, ASPHD1, AXIN2, B3GNT4, BCL2L15, BCO2, BMP8B, BTNL2, BUB1B, CACNA1A, CACNA1B, CACNA1F, CACNA1I, CACNA2D3, CACNG4, CAPN11, CAPS2, CBR3, CCDC3,
CCDC33, CCDC60, CCL19, CCR4, CDCA7L, CDH20, CDH4, CDH9, CDKL4, CFAP46, CFAP53, CHRM1, CLRN1, CNGA3, COL4A5, CRYBB1, CTLA4, CYP26B1, CYP27A1, DAZL, DCAF12L1, DCTD, DLG2, DMP1, DNAAF19,
DNAH1, DUSP14, EHD3, EID3, ELL3, ELOVL4, EN2, ENO4, EPS8L1, ESRRB, FAM20C, FAM228A, FGF1, FJX1, FLRT1, FMN1, FRAS1, GABRB1, GABRB3, GADD45B, GCNT1, GJE1, GLDN, GNAT2, GPAT2,
GPR26, GPR88, GREB1, GRHL2, GRIA4, GRIP1, HCN2, HDAC11, HSD17B13, ICAM4, ID4, IGFLR1, IL18, INSL3, ISL2, KIF17, KIF27, KNG1, LAD1, LANCL3, LGI3, LINGO4, LRFN2, LRRC31, LRRC8B,
LZTS1, MAP3K19, MAS1, MB, MPPED2, MREG, MTURN, MUC5B, MYC, MYH8, MYO1A, NANOG, NCEH1, NDST3, NEFH, NPAS4, NPC1L1, NPR3, NRG2, NRG3, NTN1, OLIG1, OLIG3, OTOF, PACRG,
PARPBP, PHEX, PLD5, PLEKHD1, PLPPR4, PPIL6, PRELID2, PRRT3, PRRT4, PTGDS, RAB11FIP4, RAB42, RAP1GAP2, RARRES1, RNF128, RPP25, RSPH10B, RSPO3, RUNX2, RYR2, S100A7A, S100B, SARM1, SCNN1A, SELE,
SEMA5B, SH3RF3, SHISA7, SLC23A3, SLC24A2, SLC24A5, SLC25A31, SLC39A4, SLC4A1, SMIM10L2A, SOX9, SPTLC3, STARD6, STX19, SYNDIG1, SYT9, TAS1R1, TCF24, TFRC, TGM7, TINAG, TMEM239, TNFRSF13C, TNR, TOMT,
TPBG, TPSB2, TRIM10, TRIM67, TTC22, UGT3A2, VIPR2, VSTM5, WFIKKN1, WIPF3, WSCD2, WWC1, XK, XKR4

Study: GSE137678
